# HCRTR1

Organism: Homo sapiens
Source: Harmonizome dataset LINCS L1000 CMAP CRISPR Knockout Consensus Signatures
Set type: gene perturbation
Association: gene-gene associations by differential expression of gene A following perturbation of gene B
Measurement: gene expression by L1000 assay

hypocretin (orexin) receptor 1. The protein encoded by this gene is a G-protein coupled receptor involved in the regulation of feeding behavior. The encoded protein selectively binds the hypothalamic neuropeptide orexin A. A related gene (HCRTR2) encodes a G-protein coupled receptor that binds orexin A and orexin B. [provided by RefSeq, Jan 2009] (NCBI Entrez Gene Database, 3061)

Increased expression (250):
CXCL14 RPS4Y1 ANPEP CD320 KDM5D SELENOP PRDX2 TNC AQP3 HOXC6 DEGS1 TXLNA RNF167 BPHL REG3A FASN IGFBP2 PCGF2 EIF1AY ECI2 REG1A ACADVL CDC25B COL6A2 PLAT
CCNF TFF3 DHFR XPO7 HOXC10 PCOLCE SPON2 KANK2 IGFBP5 PTCH1 HMG20B VCAM1 RNASE1 TM7SF2 LIG1 NID1 MSX1 COL6A1 BCHE C1QTNF3 CA2 PCK1 TBC1D16 SLC6A8 SMTN
TUBB2A EPHB2 SLC25A1 CNNM3 DNASE1L3 SCD HDAC6 NUSAP1 RAPSN ZBTB18 CTBP1 KIF20A DNMT1 SLC29A1 NVL PRC1 WDR6 NISCH NPRL2 INTS1 SLC2A4RG RPA1 OLFM1 PCCA F12
TMEM176B PRF1 LTBP2 GPAA1 TTC38 PLCB3 SLC25A11 COQ8A AMDHD2 RETREG1 ST6GAL1 MLEC TMT1A BAG6 TNFAIP6 ICMT CYFIP2 ARHGEF10 MCM5 SLC3A1 FADS1 CST7 FCGBP ANGPTL2 MMP9
CD209 RCAN1 UCP2 TLCD3A SDC2 HSPA13 RUVBL1 MTHFD1 ITM2C PLXDC1 FANCG NQO2 ENPEP EML3 SERPING1 SERPINB6 IMPA2 TRPM4 TIMP4 CDKN2A NETO2 SIGIRR PLEK SDC3 P4HB
HNRNPL SEPTIN10 SPRY4 SYNM MAZ PGGHG MTA1 REG1B JUND GAA PRRC2A SPRY2 CPSF1 MMP3 TMEM109 WDTC1 SPRED2 COLEC12 MFHAS1 DDX39A CCL13 ACSL5 COL18A1 CALML4 GATM
CXCL6 ZZEF1 PPP1R1A KHK EVA1B IL11RA NME3 PRKDC LAMA4 LSS PAN2 LPCAT1 DDX3Y CASP2 PTP4A3 IARS2 CDKN2C TSPAN12 FBLN2 LOX DAXX PRR5 AKR7A2 HDAC1 BIRC5
ADRA2A RACGAP1 CXCL12 CBX7 EHMT2 TIMELESS MMP1 NRN1 POLD2 AKT1 COL3A1 TGFB1I1 F13A1 MELK ELAC2 NOTCH3 GTSE1 ABCC4 JAG2 DST CENPF SLC4A2 SLC75A1 CIT H1-10
HADHA RNH1 MST1 PLTP ZBED1 PIP4K2B HMGB3 TNS2 TSC2 HELLS AGPAT1 CRYL1 CDC20 INSR SRC SYBU SLCO2B1 FOXM1 SACS GRIA2 FBN2 COL7A1 IDH2 FOXF1 BRD8
KRT1 FAM13A MAD1L1 DUT NUCKS1 MCOLN1 CBX5 PF4 SLC37A4 RRM1 RNASEH2A ELP1 NUP153 KRT2 STC1 CD36 HLTF GUSB NT5DC2 ATP5F1D CXCL1 MDC1 TACC3 NEO1 MCM3

Decreased expression (249):
XIC, TM4SF1, KRT7, DKK1, SLPI, TACSTD2, PEG3, ANXA3, DHRS2, KRT19, MICAL2, FN1, ANXA1, PEG10, AMIGO2, CDKN1A, EGR2, HSPA1A, MYOF, GPRC5A, ADO, CYP4B1, TPD52L1, ZBED2, FEZ1,
FGG, FOLR1, FTH1, PEA15, PLK2, HOPX, VAMP8, S100A10, RFTN1, FABP7, GALNT3, AGR2, TAGLN2, FXYD3, CTSD, SCGB2A1, THBS2, ALDH1A1, EPCAM, SGCE, SLC38A1, PAWR, S100A11, LY96, KPNA4,
LTF, SERPINA1, PDE8B, PPP1R3C, CDS1, KRT15, ID1, PPP1R15A, DKK3, IER5, IFI27, SGK1, CD59, CXCL10, SLC6A14, EIF5, HOMER1, ARHGEF3, TCEAL2, CLDN10, ACTA2, CD52, ZFPM2, ABLIM1, NEU1,
KRT23, NUDT9, H2BC5, DCN, F3, AREG, NEBL, CCK, KRT8, SERPINB2, PMAIP1, ATF3, DDIT3, KRT18, IKBKE, ALB, DAZAP2, FXYD5, GJA1, WASHC4, ATP6V1C1, MAP1LC3B, PSAP, DSG2, GASK1B,
HTRA1, ELF5, CEMIP, PRNP, TFPI2, F2RL1, PTP4A1, PLBD1, DLK1, SOX9, NKX2-1, MYBPC1, HACD1, MLPH, GABRP, RGCC, CLDN1, SPINT2, TNFRSF12A, BTG2, PCP4, ORM1, ANXA2P2, IL33R, CPE,
H2AC6, EHF, CD55, RPS26, ST6GALNAC5, SMAD3, PRSS23, ACP1, TGM2, TRIM22, ABAT, GLIPR1, TESC, RPS27L, SDC4, SFRP4, CRP, PKP2, NRBF2, CHIC2, VNN1, CCDC6, CNTN1, IL32, CADM1,
SFTPD, F5, LAMTOR3, TXNL1, RELB, WWC1, PTK2B, SCEL, NCOA3, GM2A, CEACAM6, EDN1, REEP5, TUFT1, RIPK2, CHI3L1, ARL8B, HSPH1, PRSS21, PLEKHM1, CEBPG, H2BC12, STX12, GADD45A, CHAC1,
GABRA5, AP1S1, WDR7, TIGAR, CORO1C, PRDX1, ATP6V1D, CRYAB, OPTN, CCNA2, SESN1, TLR5, EFNA1, UBE2D1, CTSS, TP53I3, ENC1, CCL20, PERP, FGA, MRPL18, DPYSL3, NDP, SLC31A2, GULP1,
ALCAM, BEX4, GATA6, TNFSF4, RGS10, GHITM, NLRP2, PNO1, PON3, IL1RN, RRAS2, CLU, SH3GL2, TM4SF4, TIPARP, NCF2, RGS20, LAMTOR5, TSC22D1, SNAP25, EXT1, SLC25A46, RAB5IF, HMOX1, SERPINB8,
MYH10, MALL, CXCL11, ID3, APOH, SFTPA2, NUDT4, DNAJB1, NRIP3, WIF1, KIN, EPB41L4B, SH3TC1, IRS2, IRF6, CALB1, C7, MPO, ATP5MJ, ALOX5AP, SP140L, SPINK2, MRPS16, UBE2L6

Link: https://ncbi.nlm.nih.gov/gene/3061
